# CPC005 PC3 6H-dihydrexidine hydrochloride-10.0

Organism: Homo sapiens
Source: Enrichr library LINCS L1000 Chem Pert
Set type: genes differentially expressed after treatment with a drug or compound
Resource: https://clue.io/

Up-regulated or higher (19):
CLCN7, CDK16, IDH2, EHD2, AKR1C1, APOOL, OXA1L, HNRNPH2, AK2, ARHGAP35, BCAN, CANX, CRYGC, HCG4B, ARG2, CLN5, CORO1A, CLCA2, PHKB

Down-regulated or lower (24):
AIPL1, APMAP, APOA1, CACNA1I, CASKIN2, CDC14B, CHD8, CLN3, CNOT7, DCAF6, DOCK6, DPY19L2P2, ENPP1, FGA, IGFBP2, KCNA3, KCNK15, KIF14, MPP3, NAV2, NOP14-AS1, P4HTM, TAF1D, TMEM230
